# EFNB3

Organism: Homo sapiens
Source: CM4AI KOLF21J CRISPRi Gene Perturbation Atlas, Harmonizome

Up-regulated genes (238):
ABCB1, ABCG5, ADAD2, ADRA1B, AKAP14, AKR1D1, ANKS4B, ARHGAP1, ARMCX5-GPRASP2, ARMH2, ARVCF, ASB5, ASB9, ATOSB, BEND2, BOLA2, BRINP2, BTN1A1, BTNL8, C18orf32, C19orf44, C1QTNF4, C3orf22, C7orf25, C8orf89,
CA5B, CACNG3, CAPS, CARNS1, CCDC166, CCDC83, CD36, CD5L, CD69, CDCA2, CDH10, CFAP299, CFAP53, CFAP97D2, CFHR3, CHIT1, CLEC20A, COPB2, CPA4, CST1, CTSF, CXCL1, CXorf65, CYLC2, CYP3A4,
DBX2, DKK2, DNAJC6, DNLZ, EBI3, EIF4E1B, ENTHD1, EPHB3, EPX, ERN2, ERVW-1, ETFBKMT, EXOC3L4, EXTL1, FAM181B, FER1L6, FGF17, FGF9, FKBP5, FREY1, GAGE10, GDF9, GJA10, GNG5B, GOLGA8R,
GPR149, GPR55, GPRC5A, GRHL3, GSKIP, H2AJ, H3C3, HBZ, HEATR9, HGD, HLA-DOB, HLX, HMX1, HRG, HSD17B3, HSP90AA1, HSP90AB1, HSPB9, IL5, INTS12, ITGA2B, KCNA3, KCNK7, KCNS1, KHDC1L,
KLHL1, KRT17, LAMB4, LAX1, LGALS7B, LHX1, LILRB3, LMOD3, LOC112694756, LOC124909439, LRRC63, LRRD1, LTBP2, LYG1, MAB21L2, MB, MCHR2, MFSD6, MMP3, MOS, MPZ, MR1, MRLN, MS4A13, MUC5B,
MYH6, NDUFB3, NEK9, NLRP10, NOTUM, NPPC, NXPE4, OASL, OOSP1, OOSP3, OR10G3, OR56A1, OSTN, OTOP2, PABPC1L, PCDHA8, PDIA3, PEX1, PFDN6, PGR, PHB2, PLEKHG7, PMAIP1, PMCH, POLR3B,
POSTN, PRDM12, PRRX1, PRTN3, PSKH2, PSMA5, PSMD3, PSORS1C1, PTPN22, RAB36, RAX2, RBMX2, RFPL3, RGPD5, RIMBP2, RMI1, RNASE1, RNASE6, ROBO4, RPL7A, RPS10, RPS2, RPS25, RS1, RXFP2,
S100A3, S100A5, SAA1, SEM1, SEMG1, SERF1A, SERPINE2, SERPINF1, SIDT2, SIX2, SKOR2, SLC22A25, SLC22A6, SLC26A9, SLC35B4, SLC39A4, SLC4A1AP, SLC4A9, SMIM23, SOAT2, SOX30, SPHK1, SRL, ST6GALNAC2, STKLD1,
SUPT20HL1, SVOP, TAF1A, TAS2R50, TBCB, TBX5, TBX6, TH, TM4SF20, TMEM192, TMEM218, TMEM63C, TMT1B, TNFRSF14, TNFRSF18, TNR, TRAM1L1, TSPAN19, TSPAN8, UQCC1, USP17L2, USP26, USP49, VCX3A, VSIG10L2,
WDR27, WDR82, WNT9B, XKR3, YES1, ZBTB1, ZC2HC1B, ZGPAT, ZHX2, ZNF256, ZNF436, ZNF541, ZNF831
